Organism: Mus musculus
Source: KnockTF
Method: differential expression after knockdown or knockout of a transcription factor or cofactor; direction is not given

Most changed genes, in the source's order (200):
Clec12a, Fam181a, Or10d5j, Psg26, Or52e5, Or7a40, Mageb18, Or10ab4, Serpina1f, Akr1c19, Dapl1, Ndufc2, Trim41, Stc1, Sun3, Zscan4f, Adam24, Rps7, Rraga, Asphd2, Sh2b1, Zscan4e, Bap1, BC029722, 5830417I10Rik,
Unk, Eif4g2, Birc2, Or7g28, Nes, Coro2b, 1700123O20Rik, Zfc3h1, Ldb1, Rgs10, Eif2b1, Sytl5, Ankrd13a, 2310057M21Rik, Fpr-rs4, Zfp292, Rpl41, Mael, Sdhd, Necap2, Tubb3, Stxbp6, Stmn4, Gykl1, Adad2,
Slc25a37, Slc25a13, Foxb1, Actr10, Golm1, Ripply3, Gba1, Zswim2, Cox6c, Tnfaip8l1, Reep1, Ttc36, Tbx19, Gjc3, Alyreffm10, Art5, Bcat2, Fance, Gm13043, Pofut4, 1110019D14Rik, Rhof, Slc75a1, Syt10, Sp3,
Glce, Ms4a2, Rbm15, Or5t15, Tfap2c, Bnc1, Ifnar2, Sh3bp4, Reg4, Wipf2, Fh1, AF067061, Cd5l, A830052D11Rik, Prm1, Lrrc1, Nkx2-9, Zxda, Orc2, Akr1b10, Smc3, Atcay, Sall3, Noazfp, Gkn1,
Hexb, Cpeb1, Mafb, Tagln, Rmnd5b, Zscan4a, Gpr39, Fstl5, Eppk1, Rhoc, Msantd5f1, Sohlh2, Rgl3, Kcnk5, Msantd5f7, Zfp664, Gkap1, Fam50a, Cldn1, Pard3b, Socs7, Vmn1r61, 4931402G19Rik, Pomc, Sod2,
Zfr2, Zscan4c, BC039771, A630023A22Rik, Cdh22, B2m, Mat2a, Zcchc8, Ntaq1, Acta1, Pdzd4, Gdap1l1, Or2y3, Dux, Abcb1b, Plekha3, Qtman, Wfdc2, Abhd11, Krtap4-1, Tab1, Tdpoz2, Zdhhc3, Gpn1, Grid1,
Cd3d, Rnf220, Myl3, 4930544M13Rik, Ss18, Camk1g, Gng8, Tmem92, Snhg6, Sel1l2, St3gal5, Ppp1r17, Or6c66b, Agmo, Pla1a, Acta2, Lypd2, Cyb561d2, Arhgef26, 2410137M14Rik, Rpn1, Foxc2, Als2, Rhox2c, Alyreffm9,
Lrrc59, Wnt10a, Dgat2l6, Glis2, Tmem53, Apobec2, Gsx1, Dhrs9, Pcdhb8, Pknox1, Selenbp1, Zcchc3, Arnt2, Cftr, Tbx4, Pmfbp1, Cdhr1, Sp5, Mon1a, Tas2r126, Calml4, Slc41a1, Lxn, Cpa3, Serbp1

Perturbed factor: Smarca4 (DataSet_11_225)
